Organism: Homo sapiens
Source: CM4AI KOLF21J CRISPRi Gene Perturbation Atlas, Harmonizome

Up-regulated genes (203):
ACSL1 ACSM4 ADD1 ADRM1 ALOX15B ANKRD30B ANKRD61 ARID3B ARMC12 ART1 ASAP2 ASCL2 ASCL5 ASGR2 ATOH1 AVPR1B AZGP1 BCAS4 BNIPL C20orf144 C22orf31 C8orf48 CACNG3 CAPN9 CARF
CARNS1 CCDC154 CCDC42 CCDC9B CD274 CD34 CD38 CD5L CD68 CERKL CETP CGB2 CHRM4 CIB3 CLDN2 CLEC2A CLRN1 COMMD2 CPLX3 CRACR2B CSNK2A2IP CXCL16 CXCR4 CYP4F22 DBH
DCAF4L1 DCLRE1B DDX31 DEFB109B DLL1 DOP1B DYNAP EDN1 EEF1D ERICH6B ETV3L EXOC3L1 FAM180B FBXO40 FCMR FDXACB1 FITM1 FOLR1 FOXQ1 FOXR1 GAD2 GFPT2 GJB1 GLIS3 GOLGA6B
GOLGA8H GPAT2 GPR33 GSTM4 GUCY2F H2AC25 HCFC2 HNF1B HPD ICAM5 IFTAP IL12A IL6 IRGM KCNK7 KCNK9 KCNV1 KEL KLF10 KLRF2 LAMC1 LDLRAD2 LMOD2 LOC102724877 LOC124903372
LRG1 LRRN4CL LVRN LY6G6C MCM3AP MED27 METTL24 MID1 MID2 MMP20 MOS MS4A6E NAPSA NHLRC1 NHLRC3 NHSL3 NKX3-1 NLRP5 NMNAT1 NMUR2 NT5DC4 NTN5 OCSTAMP OPRM1 OR14A16
OVOL3 OXT PCGF1 PECAM1 PGBDF PIGZ PITX2 PIWIL1 POU2AF3 PTGER4 PTGIR PTPN20 PYDC1 RASA2 RAVER1 REPS1 RGMA RNF113B RRM2 RSPH10B RTP3 SAMD5 SCGN SDR9C7 SEMG1
SERPIND1 SHBG SKOR1 SLC16A11 SLC25A34 SLC35D2 SLC39A12 SLC6A18 SLC6A2 SMOC2 SNRPD3 SPATA22 SPATS1 SPINK4 SPOCK2 SPON2 SRL SSH3 STK11IP STX11 STYXL2 SUN3 TACR2 TAS2R41 TBC1D28
TDP1 TDRD9 TERB1 TEX38 TFG THY1 TLR4 TMEM273 TMEM61 TMEM79 TRADD TRIM26 TRIM7 TSPAN32 TSPAN8 TXNDC8 TYROBP U2AF2 UBE2D2 UBE2L3 USP26 USP50 VSIG10L2 VWC2L WNT9B
ZC2HC1B ZC3H11B ZNF284

Silenced gene: ZNF529
